# MAD2L1BP

Organism: Homo sapiens
Source: CM4AI KOLF21J CRISPRi Gene Perturbation Atlas, Harmonizome

Up-regulated genes (231):
ACOT1, ACP4, ACSM1, ADAM20, ADH1B, AGXT2, ANGPTL6, ANGPTL8, ANKRD61, AOC2, AP2B1, APOBEC2, APOBEC3A, AQP4, AQP8, ARF1, ARHGEF28, ARID3A, ATAD3C, B3GNT7, B3GNT9, BAHCC1, BCL2A1, BCL2L10, BMP3,
BRIP1, BSX, C1orf105, C7, CACNG7, CAGE1, CD68, CEACAM16, CERKL, CFAP45, CHCT1, CIMIP5, CLCA4, CLGN, CLIP4, CPHXL2, CRYBB3, CRYGB, CTDSP2, CTSE, CTXND1, CXorf58, CYGB, CYP26C1, CYP2C9,
CYP2F1, DGCR8, DKK1, DMGDH, DNAAF1, DOLPP1, DRP2, E2F4, ECH1, EEIG1, EFCAB3, EGLN1, EIF2S3, ELOA2, ERAS, ETFRF1, ETV3L, F2, FAM107A, FAM209A, FAT2, FBLN5, FBXO9, FCGR2A, FOSB,
GDAP1L1, GDPD4, GGT7, GJA3, GK5, GLIPR1, GLIPR1L2, GPR26, GPR33, GPR62, GPR82, GPR87, GPRC5C, GRAMD4, GRHL2, H2AC1, H4C12, HBG2, HIGD1B, HKDC1, HLA-DQA1, HRH4, HSPA1L, HSPB2, HTR2C,
IFIH1, IFITM10, IFNL4, IL33, IMPG1, INPP5J, IRX1, IRX5, ITIH6, KCNE2, KCNJ4, KCNK15, KLK7, KNG1, KRT3, LAMTOR5, LEP, LMBR1, LPA, LPL, LRP4, LTA, LTA4H, MAB21L1, MECR,
MEI1, MLXIP, MPL, MRTFB, MSANTD5, MT3, MTF1, NANOS3, NDRG1, NHLRC4, NLRP14, NOS1AP, NOTCH2NLB, NPIPB13, NPIPB9, NPPB, NR5A1, NUTM2B, NXPE1, OR1L8, OR4M2, OTOF, OTP, P2RY13, P2RY2,
PARD3, PCDHGA7, PDYN, PDZD9, PEX14, PHF21A, PIK3R1, PLK3, POPDC1, POTEI, PPFIA1, PPM1L, PPP1R3G, PPP2R5A, PRDM12, PRG2, PROB1, PSMB10, PTPRC, RABEP1, RAD51AP2, RFESD, RFT1, RHEB, RHEX,
RIPPLY2, RRAGD, SAC3D1, SASH3, SDR42E2, SEL1L2, SEPTIN14, SH2B1, SHISA7, SLC23A3, SLC25A20, SLC49A3, SLC6A1, SLC6A18, SMIM20, SMPD1, SNRNP35, SPATA31H1, SPATS1, SPDYC, SPRR2A, STRC, SYN2, SYNGR4, TACR2,
TAF7L, TARM1, TAS2R46, TBC1D22B, TBC1D9, TBX1, TIMCC, TLCD3B, TM2D1, TMED6, TMEM204, TNK1, TOX4, TRADD, TRAPPC10, TTPA, UTS2, VPREB3, VSIG4, VSTM2B, WDR87, ZCCHC14, ZEB2, ZFYVE27, ZIC4,
ZNF219, ZNF229, ZNF804A, ZNF850, ZNRF2, ZSCAN22
